Organism: Homo sapiens
Source: Enrichr library LINCS L1000 Chem Pert
Set type: genes differentially expressed after treatment with a drug or compound
Resource: https://clue.io/

Up-regulated or higher (34):
BID, MYO5C, TM4SF1, RPS11, CST3, LDLR, RAB20, CD8A, GPC4, SFN, INSIG1, GZMB, LDOC1, AMIGO2, LGALS3, KRT7, NEBL, CAV1, NFIB, BHLHE40, MYO6, VCAN, SLC39A8, DNAJC12, PDGFC,
PEG10, KRT8, MYC, SFTPC, KRT18, PAN2, TFPI2, AGR2, CPA3

Down-regulated or lower (34):
- AK1 (adenylate kinase 1)
- ALDH2 (aldehyde dehydrogenase 2 family member)
- ARG2 (arginase 2)
- ARMCX1 (armadillo repeat containing X-linked 1)
- CDC25A (cell division cycle 25A)
- CHI3L1 (chitinase 3 like 1)
- COL1A2 (collagen type I alpha 2 chain)
- COL3A1 (collagen type III alpha 1 chain)
- CSRP2 (cysteine and glycine rich protein 2)
- CYP1B1 (cytochrome P450 family 1 subfamily B member 1)
- E2F2 (E2F transcription factor 2)
- EED (embryonic ectoderm development)
- EFNB2 (ephrin B2)
- FIS1 (fission, mitochondrial 1)
- HOXA10 (homeobox A10)
- IGF2BP3 (insulin like growth factor 2 mRNA binding protein 3)
- LCN2 (lipocalin 2)
- LRIG1 (leucine rich repeats and immunoglobulin like domains 1)
- LRRC17 (leucine rich repeat containing 17)
- MAN1C1 (mannosidase alpha class 1C member 1)
- MAOA (monoamine oxidase A)
- MBP (myelin basic protein)
- MDK (midkine)
- MSX1 (msh homeobox 1)
- NEFM (neurofilament medium chain)
- OXA1L (OXA1L mitochondrial inner membrane insertase)
- PCOLCE2 (procollagen C-endopeptidase enhancer 2)
- PLTP (phospholipid transfer protein)
- PSPH (phosphoserine phosphatase)
- RARRES1 (retinoic acid receptor responder 1)
- RGS2 (regulator of G protein signaling 2)
- RGS4 (regulator of G protein signaling 4)
- RRS1 (regulator of ribosome synthesis 1)
- SFRP4 (secreted frizzled related protein 4)

Set: LJP006 MDAMB231 3H-AZD-8055-0.12
